Organism: Mus musculus (genes given as human orthologs)
Source: ChEA3 benchmark signatures
Content: genes that go down after a single transcription factor is knocked out, knocked down or overexpressed (GEO study)

Genes (167):
ACTG1 ACTN1 ACTR3 AKNA ARHGDIB ARL6IP5 ARPC5 ATP1B3 ATP6V1D B2M BACH2 BTG1 BTLA CALM1 CALM2 CAPZA1 CBFB CCM2 CCND2 CD2 CD28 CD3D CD3G CD52 CD53
CD69 CD74 CDIPT CHCHD2 CHORDC1 CLK1 CORO1A COX7A2L CRLF3 CSTF2T CTSS CYBA CYTIP DAPL1 DCTN6 DHX15 DNAJA1 DOCK11 EEF1B2 EFHD2 EGR1 EIF4A2 ELOVL5 ERO1A ESYT2
FAU GIMAP3P GIMAP4 GIMAP6 GIMAP8 GMFG GPBP1 GPR18 HECA IL18R1 IL2RG IL7R ITGA6 ITM2A JPT1 KBTBD11 KCNN4 KLHL6 KLHL9 KLRD1 LAPTM5 LBR LCP1 LEF1 LIMD2
LY6E MCL1 METTL23 MS4A1 MSN MYH9 NDFIP1 NGDN NME2 NPC2 NSA2 P2RY10 PAIP2 PDE3B PDK1 PELI1 PFDN5 POLR2K PSENEN PSMB6 PTPRC PTPRCAP PYHIN1 QDPR RAP1B
RASSF5 RETREG1 RP9 RPGRIP1 RPL10 RPL11 RPL12 RPL14 RPL18 RPL21 RPL22L1 RPL26 RPL34 RPL35 RPL35A RPL37A RPL38 RPL39 RPL6 RPL7 RPL8 RPL9 RPS10 RPS14 RPS15
RPS15A RPS19 RPS20 RPS21 RPS23 RPS24 RPS28 RPS29 RPS3 RPS4X RPS7 RPS9 SARAF SELENOP SELL SEPTIN7 SESN3 SHISA5 SKP1 SLC28A2 SNHG6 SNRPF SRGN SSH2 ST8SIA6
STK10 STK17B SULF2 TCF7 THY1 TMEM14C TMEM50A TMEM71 TMSB4X TOMM20 TPM4 TUBA1A UBA52 UQCRH USP39 WDR82 XIST

Experiment: KLF1 OE MOUSE GSE46600 CREEDSID GENE 252 DOWN
